# Fog2_KO_GDS3659_152_mouse_adult heart

Organism: Mus musculus (genes given as human orthologs)
Source: Harmonizome dataset GEO Signatures of Differentially Expressed Genes for Gene Perturbations
Set type: gene perturbation
Association: gene-gene associations by differential expression of gene A following perturbation of gene B
Measurement: gene expression by microarray

Increased expression (278):
ACAD8, ACSF2, ADAM32, ADH7, AKR1C3, AMBP, ANKLE1, ANKRD34B, ANKRD55, ANKRD7, ANO3, AP3B1, APOF, AQP5, AQP6, ARB2A, AREG, ARHGEF6, ARL10, ARSJ, ATP6V0B, AZI2, BARHL2, BCL7C, BCO2,
BHLHE23, BIN3, BMP7, BPIFC, BST1, C1QTNF3, CABP7, CARF, CASP14, CASQ1, CCDC17, CCDC33, CCN4, CD207, CD300LB, CD8B, CDC7, CDK11A, CEP72, CERS3, CFAP70, CHL1, CHMP1B, CHST1, CHURC1,
CLCA1, CLDN8, CLEC16A, CLEC5A, CLHC1, CLIC6, CLIP1, CNNM3, CNOT10, COL9A3, COX11, CPZ, CR1L, CRH, CSN3, CST7, CSTF2, CTBS, CYP17A1, DAZ2, DDX23, DDX43, DDX50, DGKQ, DHX37,
DMKN, DNAAF6, DNAJC13, DPAGT1, DUSP26, DYNC1I1, EGR2, ELF4, EPB42, ERBB4, ESCO2, EVA1C, F11, FABP7, FAM110C, FBXO2, FCGR2B, FILIP1, FMR1, FRAS1, FRMD3, FSHB, GABRB2, GADD45G, GALR2,
GCHFR, GIT1, GJA8, GJB5, GKN2, GLIPR1L2, GPC5, GPR15, GPR176, GPR33, GRK1, GRP, GUCA2A, HASPIN, HCAR1, HECTD4, HEMGN, HLTF, HMGB4, HNF4G, HNRNPLL, HSD3B2, HSF2BP, IDH3B, IGSF9,
IL7, IPO8, ISG20L2, IWS1, JAKMIP2, KCNG1, KCNK12, KDM4D, KIF14, KIF16B, KIF2B, KIF6, KIFC1, KLK4, KPNA4, KRT18, KRT80, KRTAP15-1, LAMA1, LKAAEAR1, LOC102723475, LRP1B, LRR1, LRRTM4, LUZP2,
LVRN, M6PR, MAGI1, MDM4, MEI4, MESP2, MIGA2, MLST8, MPZL3, MRGBP, MRPL17, MRPL35, MRPS18C, MYBPC2, MYH7, MYL9, MYO1F, NALF1, NANOG, NKPD1, NKX2-3, NKX6-2, NPHS2, NR2E3, NUP62,
OMG, OR2S2, ORC5, P3H2, PAK5, PAQR3, PAQR6, PCDH20, PER2, PEX26, PGAP1, PHKA1, PHKG2, PIH1D2, PIP4P1, PLCL1, PLPPR5, POLR2D, PPIL3, PPP1R35, PPP4R3A, PPP6R1, PRDM14, PRG3, RAB2B,
RAB31, RAB3B, RABAC1, RAD51C, RD3, REG3G, RGS13, RGS5, RIPPLY2, RNF146, RNF208, RPL13, RPL6, RPS29, S100G, SACK1E, SATB1, SCFD1, SCMH1, SERPINA7, SERPINB12, SERPINE2, SESTD1, SGPP2, SH2D4B,
SHOX2, SIGLEC8, SKAP1, SLC12A8, SLC15A2, SLC16A8, SLC22A1, SLC24A2, SLC39A12, SLC4A11, SLC6A14, SLC6A20, SLX4, SNTB1, SNX9, SPINK4, SPP2, SPTLC3, SULT6B1, SYNPR, TAC3, TAF7L, TARDBP, TAS1R1, TATDN3,
TBR1, TCHHL1, TFAP2E, TFCP2L1, THSD7B, TLL1, TM6SF1, TMEM128, TMEM175, TMEM200C, TMEM68, TMPRSS11E, TMPRSS13, TNFSF14, TNIP1, TNR, TRAPPC3, TRIM40, TTR, TUBB2B, UBE2V2, UFC1, UGT2A3, USP48, UTP6,
VWCE, YME1L1, ZNF658

Decreased expression (202):
SWT1, DDX4, FGF17, FREM1, EIF4EBP2, PSEN2, ATXN2L, RCVRN, TP53BP1, HNRNPUL1, NPAS1, ACAP2, CYC1, IL9R, KATNAL1, ATP6V0A4, ERP44, ARPC5L, MYO1G, TTBK1, SNIP1, CYP2J2, EI24, AGPS, ATP13A1,
GALNT3, HOXC10, CBLIF, TRIM14, MRPL58, LRP6, CRIPTO, PELO, SMC1B, MARCHF1, A4GNT, SOWAHA, NDUFAF2, DENND2C, SEPTIN9, C2CD2L, DPH3, NEK5, VNN1, CHRM4, POLDIP2, RNF6, TTC13, POU4F3, QRFPR,
DGKG, FAM47A, SPRTN, CCR3, VEZT, IRGC, ANO9, PLAG1, SNTG1, NEK11, CHTF8, UHMK1, RSPO4, MACC1, TNK1, ANG, HIVEP1, HOXD9, RPL5, MS4A10, KDM1A, PRPH2, SOX30, IL1RAPL2, TBCB,
TRPC4AP, STOML3, PTPRM, SEMA4C, HHIPL2, PKHD1, TMEM134, MMS22L, IL18R1, DMP1, UBE2D2, DEPDC7, PHEX, CCBE1, SOX1, PCP2, IFNAR1, TMEM231, ABCD1, CACNA1S, PIAS4, PAPLN, SULT1B1, CORIN, RAD52,
ACAP1, CFAP53, TBK1, CDK2, MYF5, BOLA1, OTX2, ESS2, BPIFB3, CNTNAP2, TMEM101, CCNB3, CLN8, UCKL1, CD209, PGLYRP2, RPRD1B, ZFP14, GPN1, RIMKLA, LEFTY2, ZNF322, RXFP1, NGEF, BCCIP,
MOG, RPS16, SLC27A4, IFT43, GIPC3, NEUROD6, CFTR, MBLAC1, SSTR1, GPR179, ANAPC16, ADAMTS20, MSLN, CETN2, SNX18, RELA, KCND2, MTDH, FBXO22, KIF15, GMFG, HSH2D, DDX5, SMS, DENND1C,
COPG2, AQP4, UBXN7, TMEM63C, CHRNA6, GRIPAP1, GFI1, ZNF592, ACOD1, DLX1, IRF2, AMACR, RPN1, UBE2D4, ZNF778, LIN7A, ITGB1BP2, XDH, DEFB116, ACSM5, P2RY12, MARK2, MRPL47, SLCO4C1, CPQ,
SP8, RABL2A, ITIH4, EML1, PNMA2, TYW2, ADH1C, GUCY2D, GPR137, P2RY10, RBM26, LRRC34, PPFIA3, TMEM232, DCTN1, PLPPR3, PEX3, SH2D1A, TIMM17A, MDC1, TYK2, TRIM13, H2BW2, SFPQ, SCN4B,
SPMIP9, CDKL2

Study: GDS3659
Link: http://www.ncbi.nlm.nih.gov/geo/query/acc.cgi?acc=GDS3659
